Organism: Homo sapiens
Source: Harmonizome dataset LINCS L1000 CMAP Signatures of Differentially Expressed Genes for Small Molecules
Set type: small molecule perturbation
Association: gene-small molecule associations by differential expression of gene following small molecule perturbation
Measurement: gene expression by L1000 assay

Increased expression (100):
- 1060P11.3
- ACSL5 (acyl-CoA synthetase long chain family member 5)
- ADGRG6 (adhesion G protein-coupled receptor G6)
- ANK3 (ankyrin 3)
- APPBP2 (amyloid beta precursor protein binding protein 2)
- ARFGEF2 (ARF guanine nucleotide exchange factor 2)
- ATG3 (autophagy related 3)
- ATP2B1 (ATPase plasma membrane Ca2+ transporting 1)
- AZU1 (azurocidin 1)
- BBX (BBX high mobility group box domain containing)
- BPTF (bromodomain PHD finger transcription factor)
- BRD2 (bromodomain containing 2)
- C3 (complement C3)
- CAPN1 (calpain 1)
- CD44 (CD44 molecule (IN blood group))
- CDC50B (cell division cycle 50 P4-ATPase accessory subunit B)
- CDKN1B (cyclin dependent kinase inhibitor 1B)
- CEP350 (centrosomal protein 350)
- CHI3L1 (chitinase 3 like 1)
- CLEC2B (C-type lectin domain family 2 member B)
- CLTB (clathrin light chain B)
- COL1A2 (collagen type I alpha 2 chain)
- COL6A3 (collagen type VI alpha 3 chain)
- CPNE3 (copine 3)
- CRBN (cereblon)
- CSGALNACT1 (chondroitin sulfate N-acetylgalactosaminyltransferase 1)
- CSNK1E (casein kinase 1 epsilon)
- DHRS2 (dehydrogenase/reductase 2)
- DICER1 (dicer 1, ribonuclease III)
- DLK1 (delta like non-canonical Notch ligand 1)
- DNAJC2 (DnaJ heat shock protein family (Hsp40) member C2)
- EGFR (epidermal growth factor receptor)
- EGR1 (early growth response 1)
- FOS (Fos proto-oncogene, AP-1 transcription factor subunit)
- FRYL (FRY like transcription coactivator)
- GPRASP1 (G protein-coupled receptor associated sorting protein 1)
- H3-3B (H3.3 histone B)
- HIPK1 (homeodomain interacting protein kinase 1)
- HLA-DMA (major histocompatibility complex, class II, DM alpha)
- HLA-DMB (major histocompatibility complex, class II, DM beta)
- HLA-DQA1 (major histocompatibility complex, class II, DQ alpha 1)
- HLA-DQB1 (major histocompatibility complex, class II, DQ beta 1)
- ICAM1 (intercellular adhesion molecule 1)
- IFRD1 (interferon related developmental regulator 1)
- ING3 (inhibitor of growth family member 3)
- ITM2A (integral membrane protein 2A)
- JUN (Jun proto-oncogene, AP-1 transcription factor subunit)
- JUNB (JunB proto-oncogene, AP-1 transcription factor subunit)
- KLF9 (KLF transcription factor 9)
- KRT23 (keratin 23)
- KYNU (kynureninase)
- LCN2 (lipocalin 2)
- LGMN (legumain)
- LIMCH1 (LIM and calponin homology domains 1)
- MBD4 (methyl-CpG binding domain 4, DNA glycosylase)
- MEF2C (myocyte enhancer factor 2C)
- MMP9 (matrix metallopeptidase 9)
- NDRG1 (N-myc downstream regulated 1)
- NFAT5 (nuclear factor of activated T cells 5)
- NKTR (natural killer cell triggering receptor)
- NR1D2 (nuclear receptor subfamily 1 group D member 2)
- NRIP1 (nuclear receptor interacting protein 1)
- NT5E (5'-nucleotidase ecto)
- OGT (O-linked N-acetylglucosamine (GlcNAc) transferase)
- P2RY14 (purinergic receptor P2Y14)
- PEG3 (paternally expressed 3)
- PHIP (PHIP subunit of CUL4-Ring ligase complex)
- PIK3R1 (phosphoinositide-3-kinase regulatory subunit 1)
- PRKCI (protein kinase C iota)
- PRRC2C (proline rich coiled-coil 2C)
- RAB25 (RAB25, member RAS oncogene family)
- RABGAP1L (RAB GTPase activating protein 1 like)
- RB1CC1 (RB1 inducible coiled-coil 1)
- RELB (RELB proto-oncogene, NF-kB subunit)
- RGS16 (regulator of G protein signaling 16)
- RHOBTB3 (Rho related BTB domain containing 3)
- RUBCNL (rubicon like autophagy enhancer)
- S100P (S100 calcium binding protein P)
- SERINC3 (serine incorporator 3)
- SERPINA1 (serpin family A member 1)
- SF1 (splicing factor 1)
- SLC39A8 (solute carrier family 39 member 8)
- SNAI2 (snail family transcriptional repressor 2)
- SNAP25 (synaptosome associated protein 25)
- SOX9 (SRY-box transcription factor 9)
- SPOCK2 (SPARC (osteonectin), cwcv and kazal like domains proteoglycan 2)
- SRRM2 (serine/arginine repetitive matrix 2)
- SYK (spleen associated tyrosine kinase)
- SYNE3 (spectrin repeat containing nuclear envelope family member 3)
- TERF2IP (TERF2 interacting protein)
- TFPI2 (tissue factor pathway inhibitor 2)
- TPR (translocated promoter region, nuclear basket protein)
- TRA2A (transformer 2 alpha homolog)
- TXNIP (thioredoxin interacting protein)
- USP47 (ubiquitin specific peptidase 47)
- USP7 (ubiquitin specific peptidase 7)
- VPS13B (vacuolar protein sorting 13 homolog B)
- WNK1 (WNK lysine deficient protein kinase 1)
- ZC3H15 (zinc finger CCCH-type containing 15)
- ZFP36L2 (ZFP36 like 2 zinc finger CCCH-type)

Decreased expression (119):
SLC25A6, IDH2, ITGB5, F2R, TUBB3, DKK1, RAD23B, CRABP2, NES, CD81, LMNB2, PCLAF, EIF4EBP1, MARCKS, CD99, PSAP, NIPSNAP1, ERLIN2, RPIA, MSMO1, PEBP1, CTSC, TUBB, MLLT11, PAFAH1B3,
PEG10, HILPDA, TWF2, SEPTIN11, PTP4A1, TUBB4B, TRIB2, PCNA, YWHAQ, UNG, NSDHL, SPARC, DAPK1, CYP51A1, IL1RN, PDIA6, HBB, FDFT1, HMGCS1, LIG1, RBP1, RBBP4, LSM4, SLC16A1, IGFBP2,
AUTS2, ASCL1, STMN1, PDIA3, PRDX4, RPS11, MARCKSL1, NME4, PRSS23, GPX1, SMS, MEX3D, FABP5, KAZN, PGD, CLIC4, RCC1, AKR7A2, JPT2, NUP62, RNF144A, TSPAN1, PXMP2, MACF1, IGFBP3,
VCAN, PAWR, GSTP1, CETN2, MTHFD2, PBX1, NAP1L1, CALU, IRAK1, PCBD1, SOX4, GOLM1, PHGDH, IDI1, NT5DC2, SFRP1, PIK3C2B, VIM, TMEM230, TSPAN3, PTGIS, GSTA1, CRK, NETO2, CXCR4,
CENPF, IMPA2, UCHL1, LDLR, PRDX2, DUSP6, NREP, TYMS, FADS2, FADS1, ACOT7, ALDH1A1, MMD, SCD, G3BP1, TMEM97, DHCR24, HMGB3, FSTL1

Gene set: BRD-A26002865_V4877_NPC_24.0_h_10.0_um
